# CPC007 A375 6H-wortmannin-10.0

Organism: Homo sapiens
Source: Enrichr library LINCS L1000 Chem Pert
Set type: genes differentially expressed after treatment with a drug or compound
Resource: https://clue.io/

Up-regulated or higher (91):
ADAR, ADCY2, ADCYAP1, ADGRL4, AGL, AK2, AKAP13, ALG12, ANKMY1, ANP32A-IT1, APBB1, APOC1, APPBP2, ARF6, ARHGEF15, ARHGEF3, ART1, ASIC2, ATP5F1D, ATXN2L, B9D2, BAIAP2, BNIP3L, CALU, CAPN10,
CASC3, CAV1, CAV2, CCDC106, CCL25, CDC45, CDKN1B, CEP72, CFH, CFLAR, CHKB, CHRNA3, CHRNG, CLDN15, CLDN7, CLN8, CTRB2, CYP3A43, DNAH6, DNMT3L, DPM3, EDEM2, EPHA3, FBXO9, FZD1,
GCAT, GNAI2, GRIN2A, GTPBP1, GUF1, HIGD1B, HK1, HLA-DRB4, HLF, HSD17B11, IL17RC, ITGB5, JPT2, MPC2, MYO10, NNT, NOS3, NOTCH1, NOX4, NTRK2, OXA1L, PKP3, POU5F1P4, PPFIBP1, PPIL2,
PPP1R14B, PSMB5, RAP1GAP, RHO, RUSF1, SMC1A, SOX11, SPACA9, SPAG7, SYK, TLCD3A, TM4SF1, TP53BP1, VAV3, VPS26C, WSB1

Down-regulated or lower (67):
- ABCC8 (ATP binding cassette subfamily C member 8)
- ADRA1A (adrenoceptor alpha 1A)
- AGPAT5 (1-acylglycerol-3-phosphate O-acyltransferase 5)
- AKAP13 (A-kinase anchoring protein 13)
- ANXA2P3 (annexin A2 pseudogene 3)
- AP1S1 (adaptor related protein complex 1 subunit sigma 1)
- AP1S2 (adaptor related protein complex 1 subunit sigma 2)
- ARF1 (ARF GTPase 1)
- ARHGAP25 (Rho GTPase activating protein 25)
- ARHGEF2 (Rho/Rac guanine nucleotide exchange factor 2)
- ARL1 (ARF like GTPase 1)
- ASS1 (argininosuccinate synthase 1)
- ATP8B2 (ATPase phospholipid transporting 8B2)
- B4GALT4 (beta-1,4-galactosyltransferase 4)
- BAHD1 (bromo adjacent homology domain containing 1)
- BRCA2 (BRCA2 DNA repair associated)
- C14orf93 (chromosome 14 open reading frame 93)
- CACNA1I (calcium voltage-gated channel subunit alpha1 I)
- CANT1 (calcium activated nucleotidase 1)
- CAPNS1 (calpain small subunit 1)
- CAPRIN1 (cell cycle associated protein 1)
- CCDC144A (coiled-coil domain containing 144A)
- CCL18 (C-C motif chemokine ligand 18)
- CCNF (cyclin F)
- CD163 (CD163 molecule)
- CHD8 (chromodomain helicase DNA binding protein 8)
- CHST3 (carbohydrate sulfotransferase 3)
- CLDN11 (claudin 11)
- CLUL1 (clusterin like 1)
- COPB2 (coat protein complex I subunit beta 2)
- COX7C (cytochrome c oxidase subunit 7C)
- CPA2 (carboxypeptidase A2)
- CRB1 (crumbs cell polarity complex component 1)
- CYP1A1 (cytochrome P450 family 1 subfamily A member 1)
- DENND6B (DENN domain containing 6B)
- DLK2 (delta like non-canonical Notch ligand 2)
- DPP6 (dipeptidyl peptidase like 6)
- DRC4 (dynein regulatory complex subunit 4)
- EED (embryonic ectoderm development)
- EVA1B (eva-1 homolog B)
- FGFR2 (fibroblast growth factor receptor 2)
- FTCD (formimidoyltransferase cyclodeaminase)
- GATA3 (GATA binding protein 3)
- GGTLC2 (gamma-glutamyltransferase light chain 2)
- GJB5 (gap junction protein beta 5)
- GRIA3 (glutamate ionotropic receptor AMPA type subunit 3)
- HADHA (hydroxyacyl-CoA dehydrogenase trifunctional multienzyme complex subunit alpha)
- HAND2 (heart and neural crest derivatives expressed 2)
- HHLA1 (HHLA1 neighbor of OC90)
- HSPH1 (heat shock protein family H (Hsp110) member 1)
- IFNA2 (interferon alpha 2)
- IFT81 (intraflagellar transport 81)
- ITGA2 (integrin subunit alpha 2)
- JMJD7 (jumonji domain containing 7)
- KRT31 (keratin 31)
- LINC01565 (long independently transcribed non-coding RNA 1565)
- LPGAT1 (lysophosphatidylglycerol acyltransferase 1)
- MELK (maternal embryonic leucine zipper kinase)
- NPAS2 (neuronal PAS domain protein 2)
- NRAS (NRAS proto-oncogene, GTPase)
- NRIP3 (nuclear receptor interacting protein 3)
- PARM1 (prostate androgen-regulated mucin-like protein 1)
- PDLIM1 (PDZ and LIM domain 1)
- PLEKHM1 (pleckstrin homology and RUN domain containing M1)
- POLG2 (DNA polymerase gamma 2, accessory subunit)
- PSG3 (pregnancy specific beta-1-glycoprotein 3)
- ZNF586 (zinc finger protein 586)
